Set: Irf3 Interferons Fuel Fatal GSE106471 1
Species: Mus musculus
Database: Enrichr library RNAseq Automatic GEO Signatures Mouse
Study: GSE106471
Set type: genes differentially expressed between conditions of a GEO RNA-seq study

Up-regulated or higher (250):
Hmga1, Rnaseh2a, Rps3a3, Gm7336, Ucp3, Eif5al3-ps, Plekhh1, Lrg1, Fbxo6, Alad, Gpihbp1, Nnt, Tchh, Drc2, Slc36a2, Gm3375, Gm17538, mt-Nd2, Ephb1, Mt3, Gm10157, Cldn5, Mtfp1, Kcnq5, Slc35f6,
Camk2b, Bcat2, Rps3a2, Gstp2, B9d1, 4930526A20Rik, Gm7889, Cygb, Dok2, Eepd1, Gm3508, Slc25a31, Cxcl14, Rbm46, Muc15, mt-Co3, Msra, H2bc18, E2f2, Tesc, Lilra6, Igsf23, H2ac4, Strit1, 2310002L09Rik,
Apoc1, Gm10709, Trub2, Grap, Cep85, Gmfg, Commd1, Teddm2, Blvrb, Gm14165, Gm13841, Rps27a-ps3, Gm6916, Ush1c, Pira2-ps1, Tmt1a3, Fam181b, Gm15610, Xlr, Eno3, Fah, Me3, Pgf, Rps13-ps1, Ncoa4-ps,
Nup210, Kcnn4, Gm8210, Gm12663, RP23-9C19.1, Snrpa1, Myl2, Arln, As3mt, Gm8797, Rilpl2, Coq5, Hdhd3, Pnma8b, Abca4, Sdhc, Rplp0-ps1, Gch1, Psmd13, Opn4, Gm8730, Dusp1, Gm6685, G0s2, Rab15,
Kcnip2, Slc7a11, RP23-179K7.3, Tmem51, Rufy4, Zfp30, Cfap43, RP24-229E19.1, Fndc5, Gm12247, Lhfpl4, Hvcn1, Icam2, Gpr84, Atp10d, Ckm, Cryl1, Gm9625, Gng10, Acp5, Lrrc52, Mag, Vcpkmt, Dynlt1b, Crmp1,
Rbpj-ps3, Rab4a, Cd300ld2, Atp5me, Psen2, Gm7658, Gm15899, Adi1, Capza1-ps1, Kcnj14, Mrpl12, Lrrc4b, Matk, Akt2-ps, Glul, Lipe, mt-Atp8, Hddc3, Gm14150, Ndufv2, Gm29216, Zfp993, Gm7334, Rex2, Dnajc15,
Tnip1, Tuba1c, mt-Nd6, Adap1, Wsb2-ps, Rps27rt, Ntn1, Hemk1, Tmt1a2, Il1rn, Gm4459, H2ac12, Nos2, Parvg, Cd300ld3, GM13225, Ky, CCL21C, Sergef, Cd300ld5, Edn3, Gm28438, Zfp781b, Pdgfb, Bche,
H2af-ps2, Rpl27rt, Rpl17-ps8, Chd9, GM28048, A530016L24Rik, Gm15931, Gpr22, Cox7c, GM14548, Golga7b, Bcap29, Dynlt1-ps1, Hhex, Morn4, Gm5522, Ltb4r1, Lypd6, Akr1c14, Emilin2, Rpl14-ps1, Tma7-ps, Mrpl23-ps1, Gm6969, Gm17383,
Wdfy1, GM20721, 1600014C10Rik, Tfrc, Gm19587, Ndufs8, Retsat, Gm10693, Gm13123, Ccl22, Ociad2, Kif5c, Micall2, Arg2, Gm5620, Gm14288, Gm4742, Cd300lg, Nrm, Mmp9, Rpl22l1, Pira1, Ftl1-ps1, Mcm5, Itpkb,
Glrx, Pithd1, Myh7, C1qbp, Rnls, Pira13, Cycs, S100a4, Gm5828, Atp5f1c, Capn11, Tent2-ps1, Clec4n, Cnbd2, Uxt, Ppp1ccb, Zfp985, Atp6v1g1, Ndufb8, Kcnab2, Ankrd37, Depp1, Mpdu1, Snai3, mt-Nd1

Down-regulated or lower (250):
C1qtnf3, Vmn1r-ps128, Thbs4, 9930111J21Rik1, Greb1, Arsk, Dio2, Pttg1, Ifi47, Cmtm8, Trim30d, Arnt2, Gm12250, Prkg1, Herc6, Fcrl2, Dhx58, Zbtb35, Oas3, Tlr9, Gbp7, C5ar1, Tgtp1, Miip, Ifi203,
Gng8, Gm6548, Cdhr1, Nlrp1c-ps, Zfp991, Gzma, Rsad2, Gm16867, Zfp185, Gria3, Ifit3b, Cox6b2, Zfp809, Cd300ld4, Fgf2, Zfp1009, Gucy1b2, Sp110, Slfn4, Megf6, Ang, Bst2, 9930111J21Rik2, Tlr1, Eps8l1,
Ifih1, Oas2, Samd9l, Zfp449, Col8a1, Ifit1, Ddx60, Adamts17, Plekha4, Runx1t1, 6030445D17Rik, Gvin1, Inhba, Ifi44, Zfp9, GM10040, Ifi209, Zfp39, Slc6a17, Ifit2, Isg15, Ifit3, Mlh1, Mx2, Slfn5,
Lypd8l, Npl, Phf11a, Gm17131, Rtp4, Treml2, Irf7, Siglec1, Rgs4, Mx1, C5ar2, Stat1, H2-Q7, Col28a1, H2-Q5, Irf9, Cxcl9, Gbp3, Atp10a, Igtp, Pdgfrl, Kcnma1, Apol9a, Tgtp2, Cd55,
Angptl7, Syt15, Oasl2, Mob1b, Uba7, Dtx3l, H2-T24, Il2rb, Apoe, Cxcl10, Cmpk2, Capza1, Ifi206, Dclre1c, Rab6b, Arhgef19, Glb1, Trim34a, Matn3, Apoc2, Ncoa4, Gm4841, Fbxo44, Tet1, Acan,
Tor3a, Isg20, Rpl29, Gvin2, Slfn1, Ms4a4a, Fgf11, Ddah1, Mmp2, Ncam1, Nlrc5, Sfxn2, Parp14, Gm28661, Fmod, Irgm1, Phf11b, Idua, Psme2b, Pxylp1, Usp18, Gm18190, Gm17132, Rplp0, Aoah,
AI607873, Musk, Trim30c, Ankrd35, Slc1a5, Slc6a7, Col12a1, Ifi211, Capn6, Mtnr1a, Rxfp3, Trim30b, Zfp982, Gm16574, Napepld, H2-Q6, Zdhhc2, Mif-ps, Rnf17, Resf1, 4833420G17Rik, Rnf213, Iigp1c, Or5m3b, Rps13-ps2,
Oasl1, Nscme3l, Gabre, Adamts16, Ifit1bl1, Irgm2, Or51e2, Phf11d, Or5m9, Zfp984, Helz2, Ercc2, Ogdhl, Ifi204, Ggps1, Ifi213, BC023105, Lgals3bp, Gm21451, Asah2, Eif2ak2, Gm7162, Cercam, Sesn3, Gng4,
Scd4, BC147527, Oas1g, F830016B08Rik, Mndal, Pdzd7, Lrmda, Zfp697, Slfn8, Parp3, Gbp5, Cpsf4l, Golm2, Abca6, Kcnj15, Thbs3, Gm5431, Akr1c19, H2-Q4, Oas1a, Stbd1, Pdpn, Lox, Pgam1-ps2, Tanc2,
Zbp1, Iigp1, Trim12a, Medag, H2-T23, Eln, Gxylt2, Ms4a14, Cd59a, Nlrp1a, Dclk3, Stat2, Ypel4, Gbp6, Dhdh, Rps3a1, Plac8, Rps13, Ptprd, Osbpl6, Trim30a, Rigi, Ms4a4c, Znf41-ps, Pdzrn3
